Gene list: ROR1
Organism: Homo sapiens
Source: Harmonizome dataset CM4AI KOLF21J CRISPRi Gene Perturbation Atlas
Set type: gene perturbation
Association: gene-gene perturbation associations by differential expression of gene A following perturbation of gene B
Measurement: gene expression by RNA-seq
receptor tyrosine kinase-like orphan receptor 1. This gene encodes a receptor tyrosine kinase-like orphan receptor that modulates neurite growth in the central nervous system. The encoded protein is a glycosylated type I membrane protein that belongs to the ROR subfamily of cell surface receptors. It is a pseudokinase that lacks catalytic activity and may interact with the non-canonical Wnt signalling pathway. This gene is highly expressed during early embryonic development but expressed at very low levels in adult tissues. Increased expression of this gene is associated with B-cell chronic lymphocytic leukaemia. Alternative splicing results in multiple transcript variants encoding different isoforms. [provided by RefSeq, Jun 2012] (NCBI Entrez Gene Database, 4919)

Increased expression (238):
ERVW-1, CHRM1, RPS23, PSORS1C1, NOBOX, NUTM2B, DMRT1, SLC17A8, OTUD6A, ATP2B3, HK3, FAU, TEKT1, SLC22A16, TNMD, H4C12, DNAH8, SOST, HTR6, TXLNB, FGF17, OR52A5, TNFRSF9, RAI2, BSX,
WT1, CA6, TMEM176B, TAS2R8, TMEM176A, OLIG2, FAM90A1, TSGA13, ZNF662, ZNF556, TDRD9, DCHS2, SLC10A6, ERAP2, FGF6, AMELX, RBP4, MYOZ2, ANGPTL6, TDO2, ADCYAP1, KHDC3L, CX3CR1, C8orf74, LGI1,
S100A7, ACY3, MPP4, EVPL, PGM1, CIMIP7, MGAT4D, OR2T8, SRGN, RPS8, TSPAN8, PCP4L1, CLEC6A, UGT2A1, PLG, OR56B2, SLC7A13, SPDYE8, GNG5B, ERFE, WDR97, FLACC1, CCDC187, TBXT, ASDURF,
ROPN1, COX8C, NXPE1, PCDHA2, SYCP2, TMEM212, NYAP2, DNAJC5B, NR1H4, ASB15, CCR6, MSX2, SCRT1, VCX3B, SBSN, CREB3L3, TBX3, AWAT2, AWAT1, RPL13, OR9H1, AKR7L, PGM5, SPATA4, OR8B3,
PALMD, C1orf105, NPPA, LMOD3, VWA3B, MORC1, TEKT5, ZP2, PLA2G4E, MAGEB17, COX7A2L, NUPR1, APOC4, ALDH3B2, DUOX2, CLRN2, RB1, C11orf91, PNO1, EBLN1, TTLL11, SMIM17, ARG1, NACA, SERF2,
TBC1D26, SERPINB2, LRRC74A, RHAG, OPALIN, TRPM5, DUOXA1, HLA-DQA1, SRD5A2, GOLGA8T, PSMA8, FOXS1, CASQ2, RNF224, GPR142, ABCA13, FUT5, KLK2, SUN5, RANBP1, EEF1A1, DEK, TMPRSS11A, UBXN10, SDF4,
KNTC1, GNAS, SLC25A6, KDM4B, NRIP2, MLF2, NSF, CCDC32, GPX7, TRMT112, LCMT1, NOPCHAP1, SNRPG, PEG10, SMC5, CNMD, GABARAP, FARP1, APEX2, PARS2, COPS7B, DBNDD2, SLC2A2, NASP, PTGES3,
PPIL4, CCND2, PDCD6, USP36, C20orf144, UBA52, FDPS, LACTB2, ZNF2, ZCCHC24, CCDC186, PILRA, GABRB2, UPF2, NDUFA2, COPS8, SLIRP, PRMT1, BEX3, ERVMER34-1, CBR1, ZHX2, FBXO45, RPA3, SLC25A1,
SKP1, TK2, CYBRD1, RNF167, DNAJC4, QPCT, SNRNP200, HIF3A, GSTP1, LDHB, FAS, MYL12B, RPLP0, LMAN2L, POU5F1, YIPF3, RHOXF1, RABL2A, RPS5, ENTREP1, WDTC1, LYSMD4, SHROOM4, ATP5PF, ZNF736,
PSEN1, CASTOR2, TMEM132D, SET, DCXR, UBB, C18orf32, NAA38, RPL8, ELP4, ANKRD39, COL16A1, PTPN1

Decreased expression (127):
- ROR1 (ROR family WNT receptor 1)
- RBM20 (RNA binding motif protein 20)
- ZBTB10 (zinc finger and BTB domain containing 10)
- PGGT1B (protein geranylgeranyltransferase type I subunit beta)
- FGF23 (fibroblast growth factor 23)
- TBC1D9 (TBC1 domain family member 9)
- NAPSA (napsin A aspartic peptidase)
- NISCH (nischarin)
- ZNF365 (zinc finger protein 365)
- FAM222A (family with sequence similarity 222 member A)
- VPREB3 (V-set pre-B cell surrogate light chain 3)
- CCDC102A (coiled-coil domain containing 102A)
- SGO2 (shugoshin 2)
- ZNF292 (zinc finger protein 292)
- TMEM269 (transmembrane protein 269)
- ACSL1 (acyl-CoA synthetase long chain family member 1)
- GRK2 (G protein-coupled receptor kinase 2)
- DEUP1 (deuterosome assembly protein 1)
- ESYT1 (extended synaptotagmin 1)
- CA10 (carbonic anhydrase 10 (inactive))
- MKX (mohawk homeobox)
- CDHR1 (cadherin related family member 1)
- PIK3R1 (phosphoinositide-3-kinase regulatory subunit 1)
- PCDH8 (protocadherin 8)
- TFCP2 (transcription factor CP2)
- MISP (mitotic spindle positioning)
- CSNK2A3 (casein kinase 2 alpha 3)
- GLUD2 (glutamate dehydrogenase 2)
- CD34 (CD34 molecule)
- RAPSN (receptor associated protein of the synapse)
- GCKR (glucokinase regulator)
- JAML (junction adhesion molecule like)
- ADAMTSL4-AS2 (ADAMTSL4 antisense RNA 2)
- INSYN1 (inhibitory synaptic factor 1)
- FAM186B (family with sequence similarity 186 member B)
- MIP (major intrinsic protein of lens fiber)
- CLIP4 (CAP-Gly domain containing linker protein family member 4)
- HLF (HLF transcription factor, PAR bZIP family member)
- PDE6C (phosphodiesterase 6C)
- CHADL (chondroadherin like)
- GPRASP3 (G protein-coupled receptor associated sorting protein family member 3)
- UCN (urocortin)
- SPAM1 (sperm adhesion molecule 1)
- PCDHB10 (protocadherin beta 10)
- H3C14 (H3 clustered histone 14)
- MSMP (microseminoprotein, prostate associated)
- APBB1IP (amyloid beta precursor protein binding family B member 1 interacting protein)
- LRRN4 (leucine rich repeat neuronal 4)
- CTXN2 (cortexin 2)
- POTEF (POTE ankyrin domain family member F)
- S100A14 (S100 calcium binding protein A14)
- GBA3 (glucosylceramidase beta 3 (gene/pseudogene))
- OLFML1 (olfactomedin like 1)
- SFN (stratifin)
- GRIN1 (glutamate ionotropic receptor NMDA type subunit 1)
- ITGB7 (integrin subunit beta 7)
- BRDT (bromodomain testis associated)
- MDN1 (midasin AAA ATPase 1)
- RCOR1 (REST corepressor 1)
- CAPRIN2 (caprin family member 2)
- RETSAT (retinol saturase)
- CHST6 (carbohydrate sulfotransferase 6)
- CAMK2G (calcium/calmodulin dependent protein kinase II gamma)
- TNFAIP2 (TNF alpha induced protein 2)
- BORA (BORA aurora kinase A activator)
- PIP4K2A (phosphatidylinositol-5-phosphate 4-kinase type 2 alpha)
- OSBPL6 (oxysterol binding protein like 6)
- ZNF597 (zinc finger protein 597)
- ZNG1E (Zn regulated GTPase metalloprotein activator 1E)
- PICALM (phosphatidylinositol binding clathrin assembly protein)
- AGAP6 (ArfGAP with GTPase domain, ankyrin repeat and PH domain 6)
- CFAP20DC (CFAP20 domain containing)
- TMEM108 (transmembrane protein 108)
- SAPCD2 (suppressor APC domain containing 2)
- ARMCX6 (armadillo repeat containing X-linked 6)
- RCN1 (reticulocalbin 1)
- SNRNP48 (small nuclear ribonucleoprotein U11/U12 subunit 48)
- RAB3B (RAB3B, member RAS oncogene family)
- CUL5 (cullin 5)
- TNFSF13B (TNF superfamily member 13b)
- TP63 (tumor protein p63)
- SEC11C (SEC11 homolog C, signal peptidase complex subunit)
- MKS1 (MKS transition zone complex subunit 1)
- DR1 (down-regulator of transcription 1)
- CENPC (centromere protein C)
- TMEM245 (transmembrane protein 245)
- CENPF (centromere protein F)
- PHF8 (PHD finger protein 8)
- ITGA9 (integrin subunit alpha 9)
- MMUT (methylmalonyl-CoA mutase)
- LRRC8B (leucine rich repeat containing 8 VRAC subunit B)
- ARHGAP18 (Rho GTPase activating protein 18)
- TMC1 (transmembrane channel like 1)
- METTL6 (methyltransferase 6, tRNA N3-cytidine)
- WASF1 (WASP family member 1)
- SPRYD7 (SPRY domain containing 7)
- DLGAP1 (DLG associated protein 1)
- GARNL3 (GTPase activating Rap/RanGAP domain like 3)
- TMEM259 (transmembrane protein 259)
- IFT88 (intraflagellar transport 88)
- PCBD1 (pterin-4 alpha-carbinolamine dehydratase 1)
- ING3 (inhibitor of growth family member 3)
- GGT1 (gamma-glutamyltransferase 1)
- SACK1G (scaffolding CK1 anchoring protein G)
- LYPD3 (LY6/PLAUR domain containing 3)
- SERPINF2 (serpin family F member 2)
- RSRC1 (arginine and serine rich coiled-coil 1)
- PIR (pirin)
- CARD11 (caspase recruitment domain family member 11)
- CDCA4 (cell division cycle associated 4)
- ZNRF3 (zinc and ring finger 3)
- ZFPM2 (zinc finger protein, FOG family member 2)
- SDS (serine dehydratase)
- ZNF23 (zinc finger protein 23)
- NPSR1 (neuropeptide S receptor 1)
- HIGD1C (HIG1 hypoxia inducible domain family member 1C)
- NCR1 (natural cytotoxicity triggering receptor 1)
- RGN (regucalcin)
- TOPBP1 (DNA topoisomerase II binding protein 1)
- SS18L2 (SS18 like 2)
- PRR12 (proline rich 12)
- USP46 (ubiquitin specific peptidase 46)
- IRF7 (interferon regulatory factor 7)
- PDE3A (phosphodiesterase 3A)
- AGBL2 (AGBL carboxypeptidase 2)
- MEGF10-DT (MEGF10 divergent transcript)
- KIF15 (kinesin family member 15)
